Gene set: Niclosamide (olamine)_C-33 A
Species: Homo sapiens
Database: Harmonizome dataset Tahoe Therapeutics Tahoe 100M Perturbation Atlas
Description: Niclosamide (olamine) perturbation in C-33 A cell line (Tahoe Therapeutics)
Set type: drug perturbation
Association: gene-drug perturbation associations by differential expression of gene following drug perturbation
Measurement: gene expression by RNA-seq

Increased expression (100):
EGLN1, EFNA5, NUP58, UBR5, KMT2C, ERO1A, KDM3A, KDM6A, JMJD1C, DST, HELZ, SREBF2, GBE1, RBPJ, NFIA, NGLY1, QKI, ARID2, ZNF638, DNAJC1, AUTS2, FOXO3, FMNL2, PDK3, TENT4A,
OGA, SSBP2, ATRN, CHD7, TANC2, PIAS2, ESYT2, CAMTA1, RAPGEF2, PTK2, ZNF292, MED13L, PDE8A, ASCC3, ADGRG6, ARB2A, ERC1, UBA6, CDC73, HACE1, MXI1, FAM168A, EPC1, GARS1, LCORL,
PDS5B, CASC3, RNF145, PPP1CB, DYRK1A, FNBP1L, H1-0, CABIN1, UBE2E2, AKT3, KDM2A, MEMO1, KMT2E, BTAF1, TET2, JARID2, ELF2, SMAP1, GSK3B, KIF13A, SUCO, BMPR1A, MEF2A, ARHGAP32, MSMO1,
GRID2, MYO6, MBOAT2, ARFGEF3, ZEB1, VPS13A, ACSL3, CCNY, NKTR, SMAD6, RLF, EEF1A1, PPP2R2A, PFKFB4, DHX15, SERTAD2, STRN3, ZMYM2, USP9X, BRWD3, TAOK1, UBE2H, ATP11B, FOXO1, PPFIA1

Decreased expression (100):
- GAPDH (glyceraldehyde-3-phosphate dehydrogenase)
- HSP90AA1 (heat shock protein 90 alpha family class A member 1)
- PTMA (prothymosin alpha)
- RPS6 (ribosomal protein S6)
- ERBB4 (erb-b2 receptor tyrosine kinase 4)
- RPS8 (ribosomal protein S8)
- RPLP1 (ribosomal protein lateral stalk subunit P1)
- TMSB10 (thymosin beta 10)
- RPL11 (ribosomal protein L11)
- CTNNA3 (catenin alpha 3)
- ACTG1 (actin gamma 1)
- HSP90AB1 (heat shock protein 90 alpha family class B member 1)
- IFI6 (interferon alpha inducible protein 6)
- RPLP2 (ribosomal protein lateral stalk subunit P2)
- RPS12 (ribosomal protein S12)
- RPS3 (ribosomal protein S3)
- RPL37A (ribosomal protein L37a)
- RPS21 (ribosomal protein S21)
- HSPD1 (heat shock protein family D (Hsp60) member 1)
- IMMP2L (inner mitochondrial membrane peptidase subunit 2)
- SLIT2 (slit guidance ligand 2)
- RPL12 (ribosomal protein L12)
- RPL34 (ribosomal protein L34)
- HNRNPA2B1 (heterogeneous nuclear ribonucleoprotein A2/B1)
- RPS29 (ribosomal protein S29)
- RPS19 (ribosomal protein S19)
- RPL26 (ribosomal protein L26)
- ENO1 (enolase 1)
- RPS17 (ribosomal protein S17)
- RPL31 (ribosomal protein L31)
- RPL19 (ribosomal protein L19)
- RPS27A (ribosomal protein S27a)
- RPS25 (ribosomal protein S25)
- RPL28 (ribosomal protein L28)
- RPL23 (ribosomal protein L23)
- RPL35A (ribosomal protein L35a)
- TENM3 (teneurin transmembrane protein 3)
- RPS13 (ribosomal protein S13)
- CENPF (centromere protein F)
- STAT1 (signal transducer and activator of transcription 1)
- RPL9 (ribosomal protein L9)
- RPL7A (ribosomal protein L7a)
- RPL36 (ribosomal protein L36)
- HSP90B1 (heat shock protein 90 beta family member 1)
- RPLP0 (ribosomal protein lateral stalk subunit P0)
- RPS24 (ribosomal protein S24)
- RPL13A (ribosomal protein L13a)
- RAD51B (RAD51 paralog B)
- TPT1 (tumor protein, translationally-controlled 1)
- B2M (beta-2-microglobulin)
- RPS11 (ribosomal protein S11)
- RPS16 (ribosomal protein S16)
- PFN1 (profilin 1)
- RPL32 (ribosomal protein L32)
- RPS5 (ribosomal protein S5)
- RPL35 (ribosomal protein L35)
- RPL37 (ribosomal protein L37)
- RPL38 (ribosomal protein L38)
- HMGB1 (high mobility group box 1)
- CTNNA2 (catenin alpha 2)
- RPL17-C18orf32 (RPL17-C18orf32 readthrough)
- RPL18 (ribosomal protein L18)
- DNAJC5 (DnaJ heat shock protein family (Hsp40) member C5)
- RPS14 (ribosomal protein S14)
- MYL12B (myosin light chain 12B)
- TPI1 (triosephosphate isomerase 1)
- PABPC1 (poly(A) binding protein cytoplasmic 1)
- S100A9 (S100 calcium binding protein A9)
- GNAS (GNAS complex locus)
- NPM1 (nucleophosmin 1)
- DEK (DEK proto-oncogene)
- RPL27A (ribosomal protein L27a)
- RPS2 (ribosomal protein S2)
- EIF5B (eukaryotic translation initiation factor 5B)
- RPS10 (ribosomal protein S10)
- PSMA7 (proteasome 20S subunit alpha 7)
- RPL36A (ribosomal protein L36a)
- KPNB1 (karyopherin subunit beta 1)
- SOX4 (SRY-box transcription factor 4)
- RACK1 (receptor for activated C kinase 1)
- RPS23 (ribosomal protein S23)
- EIF4G3 (eukaryotic translation initiation factor 4 gamma 3)
- RPS15 (ribosomal protein S15)
- MKI67 (marker of proliferation Ki-67)
- LDHA (lactate dehydrogenase A)
- SERBP1 (SERPINE1 mRNA binding protein 1)
- ISG15 (ISG15 ubiquitin like modifier)
- HMGA1 (high mobility group AT-hook 1)
- RPL8 (ribosomal protein L8)
- VIM (vimentin)
- RPL30 (ribosomal protein L30)
- YWHAB (tyrosine 3-monooxygenase/tryptophan 5-monooxygenase activation protein beta)
- NR2F1 (nuclear receptor subfamily 2 group F member 1)
- MAGEA4 (MAGE family member A4)
- RPL5 (ribosomal protein L5)
- OSBPL10 (oxysterol binding protein like 10)
- PDE4D (phosphodiesterase 4D)
- YBX1 (Y-box binding protein 1)
- RPS28 (ribosomal protein S28)
- BPTF (bromodomain PHD finger transcription factor)
